GSE119498_6_v_4_setd5_mouse
Mus musculus (genes given as human orthologs), Harmonizome dataset RummaGEO Gene Perturbation Signatures

cfc wt strain c57bl/6j left hippocampus ca region age adult (2 3.5 months old) wild type vs ko e9.5 strain c57bl/6j whole embryo age cmv cre setd5 fl/+ (RummaGEO, )

Study: GSE119498
Link: https://rummageo.com/term-search?q=GSE119498
Set type: gene perturbation
Association: gene-gene perturbation associations by differential expression of genes across RNA-seq samples from NCBI GEO
Measurement: gene expression by RNA-seq

Increased expression (1378):
ITGA9, UBE2E3, REST, E2F3, DNAH11, CEP43, NRIP1, TAX1BP3, VIM, HOXD13, TUBE1, LLPH, NAA50, EBF1, TFDP1, ATPAF2, NOC2L, CA13, MAD2L1, HSPA4, PWWP3A, DHFR, CDC37, SINHCAF, ZC3H18,
RAD23B, STOML2, MAPK1IP1L, PIGM, HSPE1, PMP22, DDX3X, PASK, POLE, POLA1, PRDX2, SOAT1, MLEC, PLK1, GATAD2A, ENY2, CBX3, PRPF3, EIF3B, NKX2-3, FBLN1, TTN, CCNE2, PLEKHG2, GMNN,
USP3, IWS1, MED8, MCPH1, EMD, CDCA8, GNPAT, RAD21, ANP32B, NCAPD2, ERI2, CKAP2, NES, CHURC1, TLE3, IGF2BP2, MCM8, RGS18, SART3, CCDC9, EN1, PTCD3, NIFK, KIF18A, WDR3,
SDC1, GPC6, RPL7, POLR3D, XPO4, H1-4, BIK, PBX3, SHC1, RPS6KA6, TXLNA, SLC7A6, TARS1, BNC1, UBAP2L, KIF11, DCAKD, FIGNL2, KIF23, METTL16, NUP155, DDAH2, EBF2, HNRNPAB, TTC23,
ZNF24, RAD51B, HMGA2, MTAP, AK9, CHD1, JPT2, AMER1, SVIL, SLC38A2, HOXC8, DNAJC11, HOXB1, SMARCE1, CDV3, COL26A1, ARHGEF40, CENPN, RPS13, HOXB3, HOXB4, SRSF5, KNOP1, GRWD1, SAAL1,
KIF7, PABPC4L, PRDX1, CCN4, HAUS3, LSR, RPS16, KNSTRN, CRB2, CENPQ, GET4, LMAN2, DUT, TMA16, TRMT6, RPLP0, FERMT1, GINS3, PRRX2, SRBD1, PDS5A, TFPI, ESRP1, GINS2, SARNP,
EIF3F, SMARCC1, SETD2, ULK4, MRE11, CWC22, GTPBP4, LMNB1, E2F2, EED, MYBBP1A, NUP98, NME6, PPM1D, AAAS, SRSF10, CENPP, DDX39A, DNAJC9, TEAD2, C19orf44, ANKLE1, TTK, HMGB1, NIP7,
WIZ, GLI3, AIFM1, NUP93, NELFE, DECR1, TPM2, PSMB6, NDUFAF4, BZW2, TRIP6, PHGDH, MYH6, WDR75, ROR1, BEX4, EHMT1, SOX11, CDK6, SS18, TMED1, TET1, RPS25, GCN1, AKAP8,
MEOX2, RCSD1, PSME4, EIF4EBP2, FOXD2, VPS36, CANX, MKI67, HOXB9, TGFB1I1, EPRS1, HOXA7, CDC45, AQR, HOXA1, RNASEH2B, ARHGAP29, SAMHD1, GSTCD, TPM4, RPL23A, CDC27, ANAPC15, TXNRD3, CCNB2,
PLAA, HAUS6, P4HB, PDE3B, ERGIC1, HNRNPC, FKBP4, BLM, ARL6IP6, TTC28, YEATS4, TAF5, DDX52, IMPDH2, HNRNPM, RPL15, SOX4, MTHFD2, GTF3C6, MCL1, SRPK1, HNRNPH1, STMP1, CNBP, NOP58,
CDC20, TBX2, TNPO1, HIRIP3, ERCC8, RPS2, CGN, SNRPC, ADSL, IDH2, SPART, SEC61G, YY1, NOL7, CUL1, PITX2, FBXO30, CEMIP2, UTP11, DPH3, ZSCAN12, PARD6B, MTR, OAF, CGREF1,
RAD18, EFNA5, GNL3, POC1B, SF3B3, MAML3, NUP37, PKN2, MCM7, NOC4L, FYB1, UBE2C, ATAD5, UCK2, NOP56, HEATR1, EIF4B, IRX5, H3C13, KCNE1, SMC4, C6orf120, HMCN1, RBMS1, CCT2,
MEST, CHTOP, CKS1B, NUF2, CCDC34, DNAJC14, HOXA5, HOXD10, EIF3L, BCL7C, USP39, PBK, SIX4, NEDD1, NOP10, MCM3, NUDCD2, CRKL, NDC80, SNRPE, DAZAP1, DPP3, ZNF35, TOR1AIP2, RPS5,
WDR89, FN1, BRIX1, OSTN, GAPDH, COL2A1, PDIA6, PUM1, PBRM1, RPL11, AEN, ZNF503, S100A11, ZNF618, S1PR2, MEX3A, ZFP36L1, IVNS1ABP, LSM12, WDR45B, NUDT4, LIN28A, TOPORS, PRDM1, AHNAK,
SPSB4, CCNA2, SNAP23, RPL36A, CNOT1, MMP14, EZH2, GATA6, ABCF1, ESRP2, DERA, TSR1, EXO1, GEMIN5, HAT1, RAP1B, NUDT1, HOXD11, CD2AP, HSP90B1, HDGFL2, TNFAIP8, PAX3, CDT1, STAB1,
SFRP2, PLEKHO1, G2E3, MGARP, FKBP9, CENPF, CKS2, NAA25, DBF4, NSD2, KRT19, RPL41, PSMA4, EIF4G2, TBXT, CDCA3, SYNPO2L, LIN28B, UNG, PUS1, VENTX, MAK16, BIRC5, BZW1, PDE7A,
HOXC11, HBZ, EIF4EBP1, PKN3, LBR, NUP153, MOB1A, CRABP2, MAB21L2, AKR1B1, VCP, PHF5A, LPAR6, BYSL, DPAGT1, IRX2, RALB, MRPL12, NOAZFP, CMTM8, RPS19, MYBPC3, RRM1, SPATS2, CASP3,
HELLS, MELK, PCLAF, RBPJ, LARP7, ITCH, PPP4R1, LIMD1, BRCA1, TXNRD1, COL9A1, ZNF516, RHNO1, FOXP4, RPL5, ZDHHC15, MRPS5, SH3PXD2B, ACIN1, ERBB2, PABPC4, LIG3, LIMK2, COPG2, TRAM1,
SALL4, ARPP19, EIF2B5, CENATAC, RPAP1, GATA3, DEPDC1B, PTCRA, COL1A2, ATAD2, SVBP, RESF1, RHOA, LMNB2, IGF2BP3, DICER1, ZNF217, EVA1B, TWIST2, FSAF1, EXOSC8, SLC25A13, ATP7B, HAPLN3, SMU1,
RPS15A, POLR2C, RPS27L, GJB5, OMD, MAPK6, C18orf54, YBX3, CNN1, MAP3K1, APELA, KNTC1, PODXL, FILIP1L, CCNF, GART, PRDM6, MCM4, TCERG1, HMGN5, TTLL4, AHCY, EEF2, ANXA2, EDA2R,
FLI1, SMC2, RPL37A, U2SURP, SOX12, APOBEC2, RPS11, ART4, NRF1, MAP2K2, WDR43, CNOT6, EFNB1, SMS, COL4A1, SMARCA5, RPS10, RPS4X, TBX20, H2AC20, DDX21, BCL2L11, NECTIN2, MCM5, UHRF1,
DQX1, RRP8, HNRNPD, SNRPG, ATIC, TRIM27, C1QL4, TOP2B, TOP1, BUB1B, ETF1, SIN3A, HNRNPA1, CNIH4, ERCC6L, PRTG, MSN, TCF7L1, STT3A, MDC1, FAM111A, DLGAP5, C9orf85, ETS1, NAP1L1,
SUFU, CENPA, IRX3, CLSPN, TXNDC9, RPS17, SNRNP200, RFC3, UBAP2, SIX1, GDNF, UBA6, E2F5, TAF12, EEF1G, CCND3, SKP2, BMS1, TMEM131L, OAZ1, PELP1, SLC4A1, AUNIP, PPP4R2, UBE2S,
DNAJC2, SSB, VANGL2, SIVA1, HDLBP, CSNK2A2, TMOD3, TMOD1, POPDC2, EIF5, LAMB1, LSM3, SPDL1, NINL, DENND5B, PTGIS, GPC3, B4GALT1, QSER1, PRICKLE3, ETV6, KIAA1958, ZNF423, NUP62, MMRN1,
EIF4G1, TIMM50, POLR2L, GON7, CCND2, DEF8, HSPA5, MBNL3, SPC25, TANGO6, NEXN, RAD51AP1, ALYREF, RTCA, WNT5A, LRIG3, PBDC1, LDHA, NOLC1, CCDC50, RAI14, GINS1, NEDD4, NCAPG, KIF20B,
ODAD4, MASTL, HNRNPU, INCENP, COL5A1, ZFHX3, RFC2, DDI2, IRX1, CDX4, HEMGN, SLC12A7, NANS, HOXC4, CEP152, ZNF184, MEOX1, CBX5, AIF1L, C6orf141, TRMT10A, SOCS6, RASSF3, POFUT3, KNL1,
MRPL13, CRABP1, MEIS2, ZCCHC3, SWAP70, GFER, UBE2R2, POLDIP2, SYNCRIP, IRX4, TMEM132C, TRAF2, MCOLN3, PAOX, SDAD1, UTP25, COL18A1, EPB41L5, EIF3G, LSG1, KIF15, DDX27, EIF5B, ASB4, RHOBTB3,
IPO5, HOXA4, SERPINH1, UPK3B, SCAF11, PWWP3B, MACROH2A1, CHEK1, CLCN5, CTNNA1, DNTTIP2, CIP2A, PTPRF, H2AZ1, TGS1, RPL27A, AHCTF1, UBE2I, RCOR2, ARID3B, SRM, ADAMTS7, HNRNPA0, LIG1, ECT2,
ACTC1, H2AZ2, SMO, MRPL34, CDC25A, ZBTB35, PTPN14, ZWILCH, GTF2F2, VGLL2, BAZ1A, RPLP1, FIGNL1, H3-3B, GSPT1, ALG3, PHACTR4, PAX7, TCOF1, STYXL2, SNU13, YTHDF1, RBM12, PI4KB, LMAN1,
SLC43A3, EIF3D, DNMT3B, WDR77, ITGA6, PFDN4, RPA2, ISOC1, MYOG, PPIP5K2, PPAT, SF3A3, LRRN4, SENP1, RIF1, EIF1AD, MED4, YAE1, RPS3, SIX5, PABPC1, SHMT2, SKA3, UBE2L3, YBX1,
EEF1B2, XPO1, ALX1, WDR12, HJURP, TEDC1, ADARB2, BORA, SLC16A3, SRSF7, CDK1, LPP, FUBP1, MAPRE1, BRD7, ZNF207, APLNR, SHMT1, RAD54L, CTU2, RPL38, C8orf33, LRR1, HASPIN, SGO1,
TTLL12, HMGB3, NUSAP1, FOXA2, ZC3HAV1L, MIS18BP1, POLA2, EMG1, PDIA4, MYO1B, LYAR, TROAP, SERBP1, RBM28, NPM3, EARS2, MRPS35, PRPF31, COL13A1, YTHDF2, PSMD7, HOXB5, GLOD4, ROR2, NONO,
PSMD6, EIF2S3, RPL7L1, PES1, CTPS1, TEX10, SPAG5, MYH9, TMSB10, HOXB8, PFAS, METTL1, CASP8AP2, RPS23, SGO2, POLR2B, PLIN2, PUM3, FAM76B, RTEL1, TUBB, CNOT11, MSH2, PRMT5, SUV39H2,
PRC1, RCL1, MAT2A, ERI1, CD320, MNX1, WDR36, HOXA2, CDCA2, ERCC3, HOXB6, MRPL17, NEUROD4, PITPNB, TCEAL9, MDK, DNM2, RACK1, RPS6, SEPTIN11, UBXN1, MYL2, ZRANB3, SNRPA1, CREB1,
CSRP3, HNRNPF, GLIPR2, RPL10A, IMP4, PDIA3, FOXM1, SLC2A1, NOP9, SEPHS1, CENPH, HIGD1A, PRKD3, FOXP2, DES, CKAP2L, CNPY1, MRPL58, BRIP1, MYL3, ACVR2B, PLOD2, ZNHIT6, PRELID2, RPS20,
NKX6-1, SAR1A, PIM1, PHF23, NXN, GPX1, DNPH1, TFAP2B, NCBP2, POSTN, KIAA0586, TARDBP, ODC1, GALNT1, THOC3, KEL, HOXA11, SNX5, OBI1, ZNF496, METRN, IGFBP4, VCAN, MRPL15, ZNF462,
TBC1D8, FBXO5, BRD3, GREB1L, PRMT1, PHF10, HES3, ATR, COL5A2, FSTL1, UTP18, DNAH14, HMMR, SUPV3L1, H1-1, NSL1, DLL3, LRRC32, NDC1, ENO3, DKC1, FZD10, PPIH, MECOM, FTL,
PWP1, PAGR1, NOL11, PAX6, ACTN1, MIF, EFNA4, TNNT2, PINX1, TAF1D, KIF22, TTC9C, CHLSN, RPL23, TAB2, CD24, SNRPB2, CHEK2, HMGN1, COL3A1, RPL35, TRIM28, EIF2S2, INTS2, RCN1,
DCTPP1, LIN9, PRPF4, SYNE2, BMF, MPV17L, IGF2BP1, BMP4, ASF1B, ARHGAP11A, GEN1, PPP1R14B, PRKAB1, SET, PARP1, MFAP2, CDK4, GRB10, HNRNPA3, TPM1, PDCD11, JPT1, LTO1, KPNB1, KIF20A,
ANAPC1, PPID, PPRC1, HOXA10, CPED1, EIF2B3, LRRC10, CDKN1C, RBM22, CCDC86, MIS12, RANBP1, PNN, SFRP1, FSBP, EIF4A1, INTS7, CAND2, UTP20, FOXC1, ARFRP1, CBX1, ANKRD1, CCT6A, GREB1,
RPS28, NKX2-5, RBBP8, GTF2E2, SNRPD1, SLC43A1, TCF3, AP4M1, EVX1, LSMEM2, UTP6, TGIF1, EEF1D, WNT6, CCAR1, RND3, CTNNBL1, IGF2R, CDCA5, ISY1, IGDCC3, KDM5B, SRSF3, TEDC2, SMIM11,
SMCHD1, KDR, SHOX2, CENPM, NID1, KIF14, KRT8, TDG, HOXC10, CCDC18, PALLD, PLAGL2, HOXD8, G3BP1, TCEAL8, HOXB2, CCDC102A, FAU, HSPA14, AMOTL1, DPYSL5, CFDP1, AK2, MDN1, N4BP2,
MCM6, EBNA1BP2, PSMA7, EXOSC2, LAMA5, METTL23, TLK2, METAP2, NPM1, RPF2, SPC24, POFUT1, TCF12, GABPA, EIF3A, HNRNPDL, GLRX5, LMOD2, UTP3, SAP30, PRDM13, SFPQ, SNRPB, CENPW, PTBP1,
HOXD3, ZNF322, TOP2A, HIC2, SNRPD3, RBBP4, CCDC182, DEPDC1, CDC6, PLSCR3, PUS3, PGGT1B, TAMM41, RPL18A, MCM10, NSUN2, NUAK2, YAP1, LRRC59, PTCH1, HMGN2, STK38, TUT4, UXT, HSD11B2,
CDKN3, BTBD7, H1-5, SKA1, AURKA, EMC8, U2AF1, POLR1A, ACTA2, USP1, FOXE1, PRRX1, SKA2, GATA1, PHF6, ST13, RCOR1, MED1, SCAF4, WASF2, FXR1, MEIS1, BUB1, NUCKS1, MTFR1,
FZD2, NACA, RPLP2, E2F7, ZNF518B, CCNB1, ZNF22, TGM4, TEAD1, DHX15, HYPK, PARD6G, KAT8, VEZF1, NME4, GBX2, SERP1, HAND2, PRPF40A, CNN2, TMEM183A, DTL, HOXD4, HOOK2, CKAP4,
SETD1B, CHD7, HNRNPK, TRA2B, CCNJL, NOP16, LSM6, NT5DC2, RPL29, POLD1, TC2N, UNC13D, EPB41, HOXC5, CSE1L, TMPO, ACTB, CENPK, SSRP1, MEGF6, KDM2B, RSPO1, PLAC8, MSH6, ZFP41,
PPP2R1B, PTGES3, SAPCD2, EXOC3L2, ALKBH1, E2F1, NHP2, RPL39, TYMS, SLC2A3, PLK4, MBTD1, EFNA2, MOGAT2, ARHGAP28, DBR1, RRM2, NASP, MATN3, SMC5, TIPIN, GJD3, THOC6, MYL7, SYCE2,
MRPL47, KDELR2, MYL4, CPAP, HK2, CEP55, HOXB7, CENPE, NR6A1, DIAPH3, SEMA3A, SNX18, ETAA1, RPL8, TINAGL1, HOXA6, TFAP2A, RPSA, FBXL7, TNKS2, RUVBL1, NOP14, SACK1D, RPL34, SLIRP,
GUSB, FBN2, NRAS, GAS1, PSMA2, MCMBP, RCCD1, FOXI2, BARX1, LDLR, COX16, TACC3, TRIP13, RCC2, ING5, H3C1, TNFAIP1, PTBP3, CENPU, GPATCH4, FIGN, XRN2, NUCLEOLIN, NANOG, ZSCAN21,
LDHC, SEPTIN2, KIF4A, VRK1, PAPOLA, TNNT1, CCT8, PA2G4, BUB3, SF3A1, LAMA1, POLR2I, NID2, SEC11A, CLNS1A, PLAGL1, SLC25A35, HOXC6, PUS10, SMC1A, CDCA7L, FAM162B, ZZZ3, PHLDB2, UMPS,
PBX2, DIS3, BRD8, DLK1, RAP2C, SLC38A4, FTSJ3, NR2F2, CHD4, ZMYND19, SP1, ARIH2, SKAP2, YEATS2, RBM5, NCAPG2, RPL22, EPCAM, KDM1A, NFATC3, NUP85, CCNE1, GALK1, TRPT1, LAMA4,
PHOX2B, UNCX, RCBTB1, CALD1, ME2, BRCA2, POLE3, RFC1, DNMT1, ZBTB10, TCP1, NUDT21, DCP2, NUP188, TRUB2, DDX18, RSL1D1, RPL6, CENPL, CCND1, NEDD9, HMGXB4, HOXA3, TJP2, VASH2,
MNS1, AMMECR1, RBM8A, TRIM71, SUCLG2, PNP, SERF2, PITX1, SELENOH, MALSU1, ARID3A, HSPD1, PREP, RPS18, CAPRIN1, CLDN6, PITRM1, PRRC1, PIEZO2, ASH2L, H2AX, CENPS, CSRP2, SUV39H1, LARP4,
VARS1, RPL18, RNF122, TMEM39A, RBM14, ADAM17, TMEM123, EML4, NCKAP1, TRAF4, LPAR2, PDAP1, TPX2, STARD4, PIMREG, ASPM, SZRD1, MAGT1, PTMA, COL1A1, RRP1B, BRD1, SMC6, HMGB2, CDC14B,
DEK, PEG10, MOGS

Decreased expression (994):
AAK1, ABAT, ABCB9, ABHD6, ABLIM2, ACADSB, ACSBG1, ACTR3B, ACVR1C, ADAM23, ADCY1, ADCY2, ADGRA1, ADGRB3, ADGRL1, ADORA1, ADRB1, AGAP1, AGT, AGTPBP1, AHCYL2, AJM1, AK5, AKAIN1, AKAP5,
AKAP6, AKT3, AKTIP, ALCAM, ALDH1L1, ALDH3B1, ALDOC, AMER3, AMPH, ANK2, ANKH, ANKRA2, ANKRD34B, ANKRD35, ANKS1B, ANO3, AP3M2, APBA2, APBB1, APP, ARAP2, ARF3, ARFGEF3, ARHGAP12, ARHGEF17,
ARHGEF25, ARHGEF28, ARHGEF9, ARPP21, ARSJ, ASPHD1, ASPHD2, ASPNAT, ASRGL1, ATCAY, ATP13A4, ATP13A5, ATP1B1, ATP2B1, ATP2B2, ATP6AP2, ATP6V0E2, ATP6V1A, ATP6V1D, ATP8A1, ATXN1, B3GALT1, B3GALT2, B3GAT1, BAALC,
BAIAP2, BASP1, BCAN, BCAS1, BCL11A, BCL11B, BCL6, BDH1, BHLHE22, BHLHE40, BICRAL, BMERB1, BRINP1, BSN, BTBD8, BTBD9, C11orf87, C1QB, C1QL3, C20orf202, C8orf34, CA11, CABYR, CACNA1A, CACNA1B,
CACNA1C, CACNA1D, CACNA1E, CACNA2D1, CACNA2D3, CACNB2, CACNB4, CACNG3, CADM2, CADM3, CADPS, CADPS2, CALM2, CALN1, CAMK1D, CAMK2A, CAMK2N1, CAMKK1, CAMKK2, CAMTA1, CASKIN1, CASTOR2, CBARP, CBS, CBX4,
CCDC148, CCDC149, CCDC85A, CCDC92, CCNO, CD200, CD3G, CD46, CD47, CD72, CDADC1, CDH12, CDH13, CDH8, CDH9, CDK14, CDK19, CDK5R1, CDK5R2, CDKL2, CDKL5, CELF2, CELF4, CELF5, CELSR2,
CEND1, CEP85, CERS4, CES5A, CFAP100, CFAP68, CHD3, CHGB, CHL1, CHN1, CHRM1, CHRM3, CHRNA2, CHRNB2, CHST1, CHST2, CHST8, CIMAP1B, CKMT1B, CLCN4, CLDN10, CLEC16A, CLIP4, CLMN, CLSTN3,
CLU, CMIP, CMTM5, CNIH3, CNKSR2, CNNM1, CNP, CNRIP1, CNTN1, CNTNAP1, CNTNAP2, CNTNAP4, COL19A1, COQ8A, CPD, CPE, CPLX1, CPLX2, CRH, CRHBP, CRHR1, CRIM1, CRTAC1, CRYM, CSGALNACT1,
CSMD1, CSMD2, CSMD3, CSRNP3, CSTPP1, CTNNA2, CTNND2, CTSS, CTTNBP2, CTXN2, CTXND1, CX3CR1, CXCL14, CYFIP2, CYGB, CYLD, CYP19A1, CYRIA, DAB1, DAGLA, DAGLB, DBNDD2, DCAF6, DCLK1, DCN,
DEXI, DGKB, DGKE, DGKG, DGKH, DHRS7, DIO2, DISP3, DKK3, DLG4, DLGAP1, DLGAP4, DMXL2, DNAAF11, DNAAF9, DNAH12, DNAH9, DNAL1, DNER, DNM1, DNM3, DOCK4, DPCD, DPF1, DPP10,
DPP6, DRC5, DRD5, DSCAM, DSCAML1, DSTYK, DTNA, DTX1, DUSP15, DUSP8, DYNC1I1, DYNLT3, EEF1A2, EFR3B, EGR1, EHD3, ELAPOR1, ELAPOR2, ELAVL2, ELAVL3, ELAVL4, ELFN2, ELK1, ELK4, ELMOD1,
ELP6, EMC9, ENO2, ENOX1, ENTREP2, EPAS1, EPB41L1, EPHA4, EPHA5, EPHB1, EPYC, ERC2, ETV1, EVI5L, EXTL1, EXTL2, FA2H, FAAH, FAIM2, FAM107A, FAM131B, FAM13A, FAM168A, FAM171B, FAM177A1,
FAM216A, FAM216B, FAT3, FBLL1, FBXO2, FBXO25, FBXO34, FBXO41, FBXO44, FBXO7, FBXW7, FCGR1A, FCHO1, FCHSD1, FCRL2, FEZF2, FGF12, FGF13, FRMPD2, FRMPD4, FRRS1L, FSTL5, FUT9, FUZ, FYB2,
GABARAPL1, GABARAPL2, GABBR1, GABBR2, GABRA1, GABRA2, GABRA4, GABRA5, GABRB1, GABRB3, GABRD, GABRG2, GAD1, GAD2, GALNT13, GALNT14, GALNT17, GALNT9, GARNL3, GDA, GDAP1, GDAP1L1, GDE1, GFAP, GFOD1,
GFRA4, GJC2, GJC3, GLS, GNAI1, GNAL, GNAO1, GNAZ, GNG3, GOLGA7B, GP1BB, GPD1L, GPM6A, GPM6B, GPR158, GPR17, GPR176, GPR22, GPR26, GPR37, GPR37L1, GPR61, GPR85, GPRASP2, GRIA1,
GRIA2, GRIA3, GRID1, GRIK4, GRIN2A, GRIN2B, GRIN3A, GRIP2, GRK4, GRM5, GRM7, GRP, GUCY1B1, H2AC25, H6PD, HAPLN2, HAPLN4, HCN1, HECTD2, HECTD4, HECW1, HEPACAM, HIPK4, HIVEP2, HIVEP3,
HK1, HLF, HOMER2, HPCAL4, HRH1, HRK, HS3ST4, HSD11B1, HSPA12A, HSPA1A, HSPA4L, HTR1A, HTR2A, HTR4, HTR6, HYCC2, ICA1, ICAM5, IDS, IFI27L2, IL33, IMPACT, INA, INKA2, INPP1,
IQSEC1, ISLR2, ITPR1, JCAD, KALRN, KCNA1, KCNA2, KCNA4, KCNAB1, KCNB1, KCNB2, KCNC1, KCNC3, KCND2, KCNH1, KCNIP2, KCNJ11, KCNJ16, KCNJ3, KCNJ6, KCNJ9, KCNK2, KCNK9, KCNMA1, KCNMB4,
KCNN1, KCNQ2, KCNQ3, KCNQ5, KCNS2, KCNS3, KCNT1, KCNU1, KCTD16, KCTD7, KIAA0408, KIAA0513, KIAA1549L, KIDINS220, KIF1A, KIF1B, KIF5A, KIF5C, KIFAP3, KIFBP, KIRREL3, KLF7, KLF9, KLHL1, KLHL3,
KLHL40, KNDC1, KRT222, L1CAM, LANCL1, LARGE1, LARP6, LDHB, LGI1, LGI3, LHFPL3, LINGO1, LINGO2, LMBR1, LMO3, LMTK1, LOC728392, LOC728743, LRFN5, LRP1B, LRRC17, LRRC20, LRRC4C, LRRC7, LRRN3,
LRRTM1, LRRTM3, LSAMP, LTK, LUZP2, LYL1, LYNX1, LYPD1, MAG, MAGI2, MAN2A2, MAP1A, MAP2, MAP7, MAP9, MAPK10, MAPK8IP2, MAPK9, MAPT, MAST3, MATK, MATN2, MBNL2, MCF2L, MCHR1,
MCTP1, MDGA2, ME1, ME3, MEF2A, MEGF11, MEIG1, MFSD6, MGAT3, MGAT4A, MGAT5, MGLL, MICAL2, MICU3, MINDY2, MLC1, MMD2, MMP24, MOBP, MRTFB, MT3, MTCL3, MTMR1, MTSS2, MTURN,
MTUS2, MXD4, MYCBP2, MYH15, MYOC, MYT1L, N4BP2L1, NALCN, NALF1, NAP1L5, NAPB, NAPG, NAV3, NBEA, NCALD, NCAM1, NCKIPSD, NCOA7, NDFIP1, NDRG2, NDRG4, NDST4, NECAB1, NEDD4L, NEFL,
NEFM, NEGR1, NETO1, NEU4, NEUROD1, NEUROD2, NEUROD6, NEXMIF, NFATC2, NFIA, NFIB, NFIC, NFIX, NFKB2, NLGN1, NLGN3, NOVA2, NPAS1, NPAS3, NPDC1, NPTX1, NPTXR, NPY, NPY1R, NPY2R,
NR1D1, NR3C1, NR4A2, NRCAM, NRG3, NRGN, NRIP3, NRSN1, NRXN1, NRXN2, NRXN3, NSF, NSG1, NSMF, NTM, NTNG1, NTRK2, NTRK3, NTS, NTSR2, NUDT13, NUDT18, NWD1, NWD2, NXPH1,
OAZ3, OCIAD1, OCIAD2, OLFM1, OLFM3, OPCML, OPHN1, OR51B4, OSBPL1A, OXCT1, OXR1, OXTR, PACSIN1, PAK3, PAK5, PANX2, PAQR8, PAQR9, PCDH10, PCDH11X, PCDH15, PCDH17, PCDH20, PCDH9, PCDHA10,
PCDHA11, PCDHB14, PCDHB15, PCLO, PCMTD1, PCSK1N, PDE10A, PDE11A, PDE1A, PDE4B, PDE8B, PDPK1, PDYN, PDZRN4, PEA15, PEX5L, PGAP4, PGM2L1, PGR, PHACTR1, PHF24, PHYHIP, PI4KA, PINK1, PITPNA,
PITPNM2, PITPNM3, PKIA, PKIB, PKP2, PLCB1, PLCH2, PLEKHB1, PLP1, PLPP3, PLPPR2, PLPPR4, PLXNA4, PMM1, PNMA2, PNMA8A, PNMA8B, PNPLA8, POU3F1, POU3F3, PPARGC1A, PPFIA2, PPFIA3, PPFIA4, PPM1K,
PPP1R12B, PPP1R13B, PPP1R1A, PPP1R9A, PPP2R2B, PPP2R2C, PPP3CA, PPP3CB, PPP3R1, PRDM8, PRELP, PRICKLE2, PRKAB2, PRKAG2, PRKCA, PRKCE, PRKCG, PRKCZ, PRNP, PSD3, PTPN5, PTPRD, PTPRE, PTPRZ1, PURA,
PURB, PVALB, PYGB, PYGO1, RAB3A, RAB6B, RABGAP1L, RAD9B, RALYL, RAPGEF3, RAPGEF5, RAPGEFL1, RASAL1, RASGRF1, RASGRF2, RASGRP1, RASL10A, RBFOX1, RBFOX3, REEP5, REPS2, RESP18, RETREG1, RGS17, RGS4,
RGS7, RGS7BP, RGS8, RIC3, RIMBP2, RIMS1, RIMS2, RIMS4, RIPOR2, RIT2, RNF150, RNF32, ROGDI, RORA, RPRML, RTN1, RUFY3, RYR2, RYR3, S100B, S1PR1, S1PR5, SAMD12, SAMD8, SARAF,
SARM1, SCAMP1, SCG2, SCG3, SCN2A, SCN3A, SCN8A, SCN9A, SCRG1, SCRN1, SDCCAG8, SEC14L5, SEMA3E, SEMA5A, SEPTIN3, SERINC1, SERPINI1, SEZ6, SEZ6L2, SGTB, SH2D1A, SH2D5, SH3GLB2, SHANK1, SHISA4,
SHISA7, SIDT1, SIPA1L1, SLA, SLC17A7, SLC1A1, SLC1A2, SLC1A3, SLC22A17, SLC24A2, SLC24A3, SLC25A12, SLC26A4, SLC27A4, SLC2A6, SLC30A2, SLC32A1, SLC35F3, SLC38A3, SLC48A1, SLC4A10, SLC4A3, SLC4A4, SLC6A11, SLC6A7,
SLC7A4, SLC8A2, SLC8A3, SLC9A2, SLC9A4, SLITRK3, SLITRK4, SMCO3, SMIM17, SMIM18, SMIM45, SNAP25, SNAP91, SNCB, SNRPN, SNX16, SOBP, SOCS5, SORBS2, SORCS3, SORL1, SORT1, SOWAHA, SPARCL1, SPATA2,
SPATA2L, SPHKAP, SPOCK1, SPOCK2, SPOCK3, SPRN, SPTAN1, SPTBN2, SRARP, SRPK2, SRRM3, SRRM4, SST, SSTR3, ST6GALNAC5, ST8SIA3, ST8SIA5, STAU2, STMN2, STMN4, STUM, STX12, STX18, STXBP1, STXBP5,
SUGP2, SUSD4, SV2A, SV2B, SVIP, SVOP, SYCP3, SYN2, SYNE1, SYNGR3, SYNJ1, SYNM, SYNPR, SYT11, SYT13, SYT3, SYT7, TACC1, TAFA1, TAFA5, TANC2, TBC1D30, TCAF1, TCEAL5, TECPR1,
TENM2, TGFB2, THEM4, THNSL1, THRB, THRSP, THSD7A, THY1, TIMP4, TLE5, TMCC1, TMEFF2, TMEM106B, TMEM150B, TMEM150C, TMEM151A, TMEM178B, TMEM179, TMEM215, TMEM25, TMEM278, TMEM38A, TMEM62, TMEM63C, TMEM8B,
TMOD2, TMX4, TNIK, TPBGL, TPPP, TRERF1, TRHDE, TRIM2, TRIM9, TRNP1, TRPC4, TRPM2, TSPYL5, TTC39B, TTL, TTLL11, TTLL7, TTYH1, TUB, TUBB2A, UBE2QL1, UGT8, ULK2, UNC79, UNC80,
UPP2, URGCP, USP2, USP20, VAMP1, VAMP2, VIP, VLDLR, VPS13C, VPS13D, VPS37A, VSIR, VSNL1, VSTM2A, VSTM2L, VTI1B, VWA3B, VXN, WASL, WIPF2, WIPF3, WSB2, WSCD2, WWC1, XPR1,
YWHAZ, ZBTB18, ZBTB20, ZBTB38, ZBTB4, ZBTB47, ZBTB7A, ZC2HC1A, ZCCHC18, ZDHHC14, ZDHHC23, ZEB2, ZFHX2, ZHX3, ZNF23, ZNF365, ZNF536, ZNF804A, ZNF831
